Organism: Homo sapiens
Source: Enrichr library Proteomics Drug Atlas 2023
Set type: proteins whose abundance changes after treatment with a compound
Resource: https://www.nature.com/articles/s41587-022-01539-0

Up-regulated or higher (147):
- B3GALT6 (beta-1,3-galactosyltransferase 6)
- OGFOD2 (2-oxoglutarate and iron dependent oxygenase domain containing 2)
- UBE2E2 (ubiquitin conjugating enzyme E2 E2)
- SHB (SH2 domain containing adaptor protein B)
- NENF (neudesin neurotrophic factor)
- DNASE1L1 (deoxyribonuclease 1 like 1)
- SHROOM1 (shroom family member 1)
- AMZ2 (archaelysin family metallopeptidase 2)
- FXN (frataxin)
- MT2A (metallothionein 2A)
- SLC7A11 (solute carrier family 7 member 11)
- CLDND1 (claudin domain containing 1)
- EXTL2 (exostosin like glycosyltransferase 2)
- SERAC1 (serine active site containing 1)
- SPOP (speckle type BTB/POZ protein)
- ARL6IP6 (ARF like GTPase 6 interacting protein 6)
- IFT52 (intraflagellar transport 52)
- CDK2AP1 (cyclin dependent kinase 2 associated protein 1)
- PCBD2 (pterin-4 alpha-carbinolamine dehydratase 2)
- ZNF440 (zinc finger protein 440)
- ZDHHC21 (zDHHC palmitoyltransferase 21)
- SLC2A13 (solute carrier family 2 member 13)
- GPC4 (glypican 4)
- FAM199X (family with sequence similarity 199, X-linked)
- RPL35 (ribosomal protein L35)
- ARL15 (ARF like GTPase 15)
- GPSM2 (G protein signaling modulator 2)
- CLOCK (clock circadian regulator)
- PPP3CC (protein phosphatase 3 catalytic subunit gamma)
- GATC (glutamyl-tRNA amidotransferase subunit C)
- RNF7 (ring finger protein 7)
- SELENOF (selenoprotein F)
- TUSC2 (tumor suppressor 2, mitochondrial calcium regulator)
- CCDC71 (coiled-coil domain containing 71)
- PICK1 (protein interacting with PRKCA 1)
- ATF3 (activating transcription factor 3)
- PES1 (pescadillo ribosomal biogenesis factor 1)
- ZNF92 (zinc finger protein 92)
- CALD1 (caldesmon 1)
- SERINC1 (serine incorporator 1)
- MT1E (metallothionein 1E)
- DNAH6 (dynein axonemal heavy chain 6)
- PIEZO1 (piezo type mechanosensitive ion channel component 1 (Er blood group))
- GPT2 (glutamic--pyruvic transaminase 2)
- AMDHD1 (amidohydrolase domain containing 1)
- UPP1 (uridine phosphorylase 1)
- MPV17 (mitochondrial inner membrane protein MPV17)
- GK (glycerol kinase)
- RAB3IP (RAB3A interacting protein)
- MTA1 (metastasis associated 1)
- TMCO1 (transmembrane and coiled-coil domains 1)
- FCHSD2 (FCH and double SH3 domains 2)
- STX1A (syntaxin 1A)
- POP5 (POP5 ribonuclease P/MRP subunit)
- MSH5 (mutS homolog 5)
- GHITM (growth hormone inducible transmembrane protein)
- TPM2 (tropomyosin 2)
- ZKSCAN8 (zinc finger with KRAB and SCAN domains 8)
- CLCN2 (chloride voltage-gated channel 2)
- NUDT18 (nudix hydrolase 18)
- TUFT1 (tuftelin 1)
- ZNF169 (zinc finger protein 169)
- TRPM1 (transient receptor potential cation channel subfamily M member 1)
- PUS3 (pseudouridine synthase 3)
- STK17B (serine/threonine kinase 17b)
- ALAS1 (5'-aminolevulinate synthase 1)
- CCSER2 (coiled-coil serine rich protein 2)
- UBE2J2 (ubiquitin conjugating enzyme E2 J2)
- PAQR7 (progestin and adipoQ receptor family member 7)
- SEMA4C (semaphorin 4C)
- SRR (serine racemase)
- BTG3 (BTG anti-proliferation factor 3)
- ZNF503 (zinc finger protein 503)
- DNM1L (dynamin 1L)
- MTFR1L (mitochondrial fission regulator 1 like)
- AMD1 (adenosylmethionine decarboxylase 1)
- SPATA2L (spermatogenesis associated 2 like)
- CEP112 (centrosomal protein 112)
- CERK (ceramide kinase)
- OTUD5 (OTU deubiquitinase 5)
- FUBP1 (far upstream element binding protein 1)
- KLHL21 (kelch like family member 21)
- HLA-E (major histocompatibility complex, class I, E)
- TPM3 (tropomyosin 3)
- MICB (MHC class I polypeptide-related sequence B)
- MTHFD2 (methylenetetrahydrofolate dehydrogenase (NADP+ dependent) 2, methenyltetrahydrofolate cyclohydrolase)
- FAT3 (FAT atypical cadherin 3)
- RBCK1 (RANBP2-type and C3HC4-type zinc finger containing 1)
- FKBP7 (FKBP prolyl isomerase 7)
- HYLS1 (HYLS1 centriolar and ciliogenesis associated)
- EBAG9 (estrogen receptor binding site associated antigen 9)
- EMC10 (ER membrane protein complex subunit 10)
- LENG9 (leukocyte receptor cluster member 9)
- COA6 (cytochrome c oxidase assembly factor 6)
- CALCOCO2 (calcium binding and coiled-coil domain 2)
- ANTKMT (adenine nucleotide translocase lysine methyltransferase)
- PPP2CA (protein phosphatase 2 catalytic subunit alpha)
- TROAP (trophinin associated protein)
- MINDY2 (MINDY lysine 48 deubiquitinase 2)
- TBP (TATA-box binding protein)
- SELENOI (selenoprotein I)
- TRAK2 (trafficking kinesin protein 2)
- RETREG3 (reticulophagy regulator family member 3)
- PALB2 (partner and localizer of BRCA2)
- H1-0 (H1.0 linker histone)
- MACO1 (macoilin 1)
- CALU (calumenin)
- CUX1 (cut like homeobox 1)
- PRELID3B (PRELI domain containing 3B)
- GTF3C6 (general transcription factor IIIC subunit 6)
- CEP152 (centrosomal protein 152)
- IGF1R (insulin like growth factor 1 receptor)
- LAMA5 (laminin subunit alpha 5)
- PIGO (phosphatidylinositol glycan anchor biosynthesis class O)
- CYP51A1 (cytochrome P450 family 51 subfamily A member 1)
- CDK11A (cyclin dependent kinase 11A)
- ZNF483 (zinc finger protein 483)
- TPM4 (tropomyosin 4)
- NECTIN2 (nectin cell adhesion molecule 2)
- ENTPD4 (ectonucleoside triphosphate diphosphohydrolase 4)
- LAGE3 (L antigen family member 3)
- MT1X (metallothionein 1X)
- AMOTL2 (angiomotin like 2)
- VPS37B (VPS37B subunit of ESCRT-I)
- SEPHS2 (selenophosphate synthetase 2)
- VPS37A (VPS37A subunit of ESCRT-I)
- TPM1 (tropomyosin 1)
- SARAF (store-operated calcium entry associated regulatory factor)
- BRK1 (BRICK1 subunit of SCAR/WAVE actin nucleating complex)
- TMEM131L (transmembrane 131 like)
- CMC1 (C-X9-C motif containing 1)
- CDC42EP3 (CDC42 effector protein 3)
- BAHD1 (bromo adjacent homology domain containing 1)
- FAM133B (family with sequence similarity 133 member B)
- TOP1MT (DNA topoisomerase I mitochondrial)
- ATP8B2 (ATPase phospholipid transporting 8B2)
- ALKBH5 (alkB homolog 5, RNA demethylase)
- SCAND1 (SCAN domain containing 1)
- DNAH9 (dynein axonemal heavy chain 9)
- SPATA33 (spermatogenesis associated 33)
- BAIAP2 (BAR/IMD domain containing adaptor protein 2)
- SMCR8 (SMCR8-C9orf72 complex subunit)
- SLC25A29 (solute carrier family 25 member 29)
- ZBTB2 (zinc finger and BTB domain containing 2)
- KAT14 (lysine acetyltransferase 14)
- TNFAIP1 (TNF alpha induced protein 1)
- GEMIN8 (gem nuclear organelle associated protein 8)

Down-regulated or lower (148):
- FAAH (fatty acid amide hydrolase)
- RUNX2 (RUNX family transcription factor 2)
- SLC30A7 (solute carrier family 30 member 7)
- ATXN7L3B (ataxin 7 like 3B)
- RNF5 (ring finger protein 5)
- CDK10 (cyclin dependent kinase 10)
- MYT1 (myelin transcription factor 1)
- BRD7 (bromodomain containing 7)
- HS3ST1 (heparan sulfate-glucosamine 3-sulfotransferase 1)
- ZBED1 (zinc finger BED-type containing 1)
- ANKLE1 (ankyrin repeat and LEM domain containing 1)
- LETMD1 (LETM1 domain containing 1)
- ZNF618 (zinc finger protein 618)
- RAB38 (RAB38, member RAS oncogene family)
- SEPTIN3 (septin 3)
- MTG1 (mitochondrial ribosome associated GTPase 1)
- RUFY3 (RUN and FYVE domain containing 3)
- GINS2 (GINS complex subunit 2)
- P3H4 (prolyl 3-hydroxylase family member 4 (inactive))
- ZNF414 (zinc finger protein 414)
- CEP350 (centrosomal protein 350)
- DEPDC5 (DEP domain containing 5, GATOR1 subcomplex subunit)
- SOCS2 (suppressor of cytokine signaling 2)
- PSMB9 (proteasome 20S subunit beta 9)
- TNXB (tenascin XB)
- MRPL35 (mitochondrial ribosomal protein L35)
- IVNS1ABP (influenza virus NS1A binding protein)
- CCDC158 (coiled-coil domain containing 158)
- KIAA1586 (KIAA1586)
- PRKAB2 (protein kinase AMP-activated non-catalytic subunit beta 2)
- ILRUN (inflammation and lipid regulator with UBA-like and NBR1-like domains)
- PEF1 (penta-EF-hand domain containing 1)
- HELB (DNA helicase B)
- TRIM44 (TRIM family member 44)
- RAP1GAP2 (RAP1 GTPase activating protein 2)
- AZGP1 (alpha-2-glycoprotein 1, zinc-binding)
- RUSC1 (RUN and SH3 domain containing 1)
- BTN2A1 (butyrophilin subfamily 2 member A1)
- MAU2 (MAU2 sister chromatid cohesion factor)
- PPHLN1 (periphilin 1)
- VPS52 (VPS52 subunit of GARP complex)
- RBFA (ribosome binding factor A)
- GALNS (galactosamine (N-acetyl)-6-sulfatase)
- ABCC5 (ATP binding cassette subfamily C member 5)
- LTBP4 (latent transforming growth factor beta binding protein 4)
- PRKCB (protein kinase C beta)
- ALG14 (ALG14 UDP-N-acetylglucosaminyltransferase subunit)
- MANEA (mannosidase endo-alpha)
- KDELR1 (KDEL endoplasmic reticulum protein retention receptor 1)
- CCNE2 (cyclin E2)
- MDM2 (MDM2 proto-oncogene)
- TRNP1 (TMF1 regulated nuclear protein 1)
- PSRC1 (proline and serine rich coiled-coil 1)
- CEP290 (centrosomal protein 290)
- RPLP1 (ribosomal protein lateral stalk subunit P1)
- DHRS7B (dehydrogenase/reductase 7B)
- MND1 (meiotic nuclear divisions 1)
- LGALSL (galectin like)
- DYNLRB1 (dynein light chain roadblock-type 1)
- FURIN (furin, paired basic amino acid cleaving enzyme)
- ADPRH (ADP-ribosylarginine hydrolase)
- HERPUD1 (homocysteine inducible ER protein with ubiquitin like domain 1)
- SEMG2 (semenogelin 2)
- THEMIS2 (thymocyte selection associated family member 2)
- UBR7 (ubiquitin protein ligase E3 component n-recognin 7)
- WDR59 (WD repeat domain 59)
- ZC3H6 (zinc finger CCCH-type containing 6)
- ZBTB7B (zinc finger and BTB domain containing 7B)
- MDK (midkine)
- ARHGAP8 (Rho GTPase activating protein 8)
- SIMC1 (SUMO interacting motifs containing 1)
- ADAT3 (adenosine deaminase tRNA specific 3)
- RAPGEF2 (Rap guanine nucleotide exchange factor 2)
- ERO1B (endoplasmic reticulum oxidoreductase 1 beta)
- ALDH1A1 (aldehyde dehydrogenase 1 family member A1)
- NRBP2 (nuclear receptor binding protein 2)
- ZKSCAN1 (zinc finger with KRAB and SCAN domains 1)
- DDAH2 (DDAH family member 2, ADMA-independent)
- TMCO4 (transmembrane and coiled-coil domains 4)
- TSTD2 (thiosulfate sulfurtransferase like domain containing 2)
- VAV1 (vav guanine nucleotide exchange factor 1)
- CLIC6 (CLIC family member 6)
- RAD9A (RAD9 checkpoint clamp component A)
- MTUS2 (microtubule associated scaffold protein 2)
- BAHCC1 (BAH domain and coiled-coil containing 1)
- ENDOG (endonuclease G)
- DKK1 (dickkopf Wnt signaling pathway inhibitor 1)
- FAM234B (family with sequence similarity 234 member B)
- SIN3B (SIN3 transcription regulator family member B)
- BRD10 (bromodomain containing 10)
- ENO1 (enolase 1)
- TYSND1 (trypsin like peroxisomal matrix peptidase 1)
- COL13A1 (collagen type XIII alpha 1 chain)
- MBTD1 (mbt domain containing 1)
- ZFYVE27 (zinc finger FYVE-type containing 27)
- PRDM15 (PR/SET domain 15)
- HLA-F (major histocompatibility complex, class I, F)
- FBF1 (Fas binding factor 1)
- CEP63 (centrosomal protein 63)
- USP46 (ubiquitin specific peptidase 46)
- ENTPD2 (ectonucleoside triphosphate diphosphohydrolase 2)
- HAUS2 (HAUS augmin like complex subunit 2)
- LYPLA2 (lysophospholipase 2)
- MXRA7 (matrix remodeling associated 7)
- TTLL4 (tubulin tyrosine ligase like 4)
- PLEKHA4 (pleckstrin homology domain containing A4)
- IP6K2 (inositol hexakisphosphate kinase 2)
- DUS4L (dihydrouridine synthase 4 like)
- S100A5 (S100 calcium binding protein A5)
- CLDN3 (claudin 3)
- SLC27A3 (solute carrier family 27 member 3)
- GRTP1 (growth hormone regulated TBC protein 1)
- PDE4DIP (phosphodiesterase 4D interacting protein)
- BID (BH3 interacting domain death agonist)
- TMEM208 (transmembrane protein 208)
- USP6NL (USP6 N-terminal like)
- HYPK (huntingtin interacting protein K)
- SYTL4 (synaptotagmin like 4)
- RIC8B (RIC8 guanine nucleotide exchange factor B)
- EGFL7 (EGF like domain multiple 7)
- TRMT13 (tRNA methyltransferase 13)
- EVI5 (ecotropic viral integration site 5)
- TINAGL1 (tubulointerstitial nephritis antigen like 1)
- PSMB10 (proteasome 20S subunit beta 10)
- KDELR3 (KDEL endoplasmic reticulum protein retention receptor 3)
- TRAF4 (TNF receptor associated factor 4)
- B3GNT3 (UDP-GlcNAc:betaGal beta-1,3-N-acetylglucosaminyltransferase 3)
- ZSCAN21 (zinc finger and SCAN domain containing 21)
- MOSPD1 (motile sperm domain containing 1)
- KIF1B (kinesin family member 1B)
- HGH1 (HGH1 cochaperone)
- RAB30 (RAB30, member RAS oncogene family)
- TUBB4A (tubulin beta 4A class IVa)
- LRP5 (LDL receptor related protein 5)
- SAYSD1 (SAYSVFN motif domain containing 1)
- DOT1L (DOT1 like histone lysine methyltransferase)
- MBNL2 (muscleblind like splicing regulator 2)
- TMEM126B (transmembrane protein 126B)
- PLCD1 (phospholipase C delta 1)
- SLC17A5 (solute carrier family 17 member 5)
- PPP1R2B (PPP1R2 family member B)
- PIP (prolactin induced protein)
- NEK4 (NIMA related kinase 4)
- NFIA (nuclear factor I A)
- ANKRD16 (ankyrin repeat domain 16)
- AP1S2 (adaptor related protein complex 1 subunit sigma 2)
- MTFR2 (mitochondrial fission regulator 2)
- TXN2 (thioredoxin 2)

Gene set: HFI-142
